valproic acid-347
Homo sapiens, Harmonizome dataset CMAP Signatures of Differentially Expressed Genes for Small Molecules

Set type: small molecule perturbation
Association: gene-small molecule associations by differential expression of gene following small molecule perturbation
Measurement: gene expression by microarray

Increased expression (98):
A4GNT, AMT, AP4S1, BAIAP2, CACNB1, CAPN10, CASP10, CC2D1A, CCDC85C, CD177, CD93, CEACAM1, CEP250, CFAP70, CHAC1, CHRNA2, CNKSR1, CNP, COL6A1, COPZ2, CORO1A, CPNE7, DTX4, DXO, ELL,
ERN2, FAM50B, FAM89B, FANCA, FGFR1, FYN, GLS2, GRIK5, HAO2, HTR6, ICAM1, IGF1, INE1, INPP5J, JAKMIP2, KREMEN2, LAMC2, LARP7, LDAF1, LILRA6, LILRB3, MAP2K4, MFGE8, MST1R, MUL1,
MVK, MXRA5, MYL4, N4BP2L2, NAA60, NOP16, NRP2, OASL, PCDH11Y, PCP4, PIGR, PIGV, PLEK, PPP3CB, PRELP, PXDC1, RAB29, RAB8B, RAPGEFL1, RDH5, RIPK4, RRBP1, S100A1, S1PR4, SERINC5,
SEZ6L, SFXN3, SGSH, SH2D1A, SLC5A2, SNX19, SPON2, SSX2IP, STAT3, SYT17, TINAGL1, TMEM121, TNFRSF13B, TNFSF4, TNK1, TSPAN7, UBE4B, WDR46, XPNPEP2, ZNF277, ZNF394, ZNF446, ZNF771

Decreased expression (98):
- MFHAS1 (multifunctional ROCO family signaling regulator 1)
- SLC66A3 (solute carrier family 66 member 3)
- TREM1 (triggering receptor expressed on myeloid cells 1)
- PFAS (phosphoribosylformylglycinamidine synthase)
- REC8 (REC8 meiotic cohesin complex component)
- HPGDS (hematopoietic prostaglandin D synthase)
- DSP (desmoplakin)
- SOAT2 (sterol O-acyltransferase 2)
- PSTPIP1 (proline-serine-threonine phosphatase interacting protein 1)
- HDAC11 (histone deacetylase 11)
- TNNI3 (troponin I3, cardiac type)
- PAN2 (poly(A) specific ribonuclease subunit PAN2)
- SAG (S-antigen visual arrestin)
- PPCDC (phosphopantothenoylcysteine decarboxylase)
- KLHL3 (kelch like family member 3)
- ARSF (arylsulfatase F)
- RHOH (ras homolog family member H)
- VTCN1 (V-set domain containing T cell activation inhibitor 1)
- FAM110D (family with sequence similarity 110 member D)
- TCEA2 (transcription elongation factor A2)
- AQP8 (aquaporin 8)
- IL15RA (interleukin 15 receptor subunit alpha)
- OR7E47P (olfactory receptor family 7 subfamily E member 47 pseudogene)
- PDE12 (phosphodiesterase 12)
- TYR (tyrosinase)
- PPEF1 (protein phosphatase with EF-hand domain 1)
- FAM153A (family with sequence similarity 153 member A)
- ELP6 (elongator acetyltransferase complex subunit 6)
- PCBP4 (poly(rC) binding protein 4)
- CD5 (CD5 molecule)
- SPINK2 (serine peptidase inhibitor Kazal type 2)
- PIGZ (phosphatidylinositol glycan anchor biosynthesis class Z (Gwada blood group))
- WDR13 (WD repeat domain 13)
- STAB2 (stabilin 2)
- CCL22 (C-C motif chemokine ligand 22)
- CHRNB2 (cholinergic receptor nicotinic beta 2 subunit)
- BBOF1 (basal body orientation factor 1)
- LMTK1 (lemur tail kinase 1)
- CCL19 (C-C motif chemokine ligand 19)
- CSAD (cysteine sulfinic acid decarboxylase)
- TTI1 (TELO2 interacting protein 1)
- TCIRG1 (T cell immune regulator 1, ATPase H+ transporting V0 subunit a3)
- SETD1A (SET domain containing 1A, histone lysine methyltransferase)
- KRI1 (KRI1 homolog)
- CARTPT (CART prepropeptide)
- HIRIP3 (HIRA interacting protein 3)
- GABBR1 (gamma-aminobutyric acid type B receptor subunit 1)
- XYLT1 (xylosyltransferase 1)
- FOXRED2 (FAD dependent oxidoreductase domain containing 2)
- OR52A1 (olfactory receptor family 52 subfamily A member 1)
- SLC28A1 (solute carrier family 28 member 1)
- KIF18A (kinesin family member 18A)
- TDRD12 (tudor domain containing 12)
- VPREB3 (V-set pre-B cell surrogate light chain 3)
- TTC27 (tetratricopeptide repeat domain 27)
- SMYD5 (SMYD family member 5)
- FXYD6 (FXYD domain containing ion transport regulator 6)
- FKBP10 (FKBP prolyl isomerase 10)
- TMEM39B (transmembrane protein 39B)
- KCNK15 (potassium two pore domain channel subfamily K member 15)
- MEPE (matrix extracellular phosphoglycoprotein)
- NOL10 (nucleolar protein 10)
- APOBEC3C (apolipoprotein B mRNA editing enzyme catalytic subunit 3C)
- CLXN (calaxin)
- TCN1 (transcobalamin 1)
- ELAVL4 (ELAV like RNA binding protein 4)
- CAV3 (caveolin 3)
- GADD45G (growth arrest and DNA damage inducible gamma)
- CLCF1 (cardiotrophin like cytokine factor 1)
- BAGE (B melanoma antigen)
- IMPDH1 (inosine monophosphate dehydrogenase 1)
- ARMC7 (armadillo repeat containing 7)
- SSTR4 (somatostatin receptor 4)
- MOB3B (MOB kinase activator 3B)
- LZTS3 (leucine zipper tumor suppressor family member 3)
- TFAP4 (transcription factor AP-4)
- EGFL7 (EGF like domain multiple 7)
- PLCD1 (phospholipase C delta 1)
- KIR2DL3 (killer cell immunoglobulin like receptor, two Ig domains and long cytoplasmic tail 3)
- APOH (apolipoprotein H)
- FOSL1 (FOS like 1, AP-1 transcription factor subunit)
- SLC8B1 (solute carrier family 8 member B1)
- HIVEP3 (HIVEP zinc finger 3)
- MON1B (MON1 vesicular trafficking associated B)
- C4BPA (complement component 4 binding protein alpha)
- ZXDC (ZXD family zinc finger C)
- ADGRG3 (adhesion G protein-coupled receptor G3)
- POGLUT1 (protein O-glucosyltransferase 1)
- KHDRBS3 (KH RNA binding domain containing, signal transduction associated 3)
- PISD (phosphatidylserine decarboxylase)
- UCP1 (uncoupling protein 1)
- PAK1IP1 (PAK1 interacting protein 1)
- SLC30A1 (solute carrier family 30 member 1)
- BATF3 (basic leucine zipper ATF-like transcription factor 3)
- MAGEB2 (MAGE family member B2)
- MTCP1 (mature T cell proliferation 1)
- RNPEPL1 (arginyl aminopeptidase like 1)
- DGAT1 (diacylglycerol O-acyltransferase 1)
